Set: LJP006 MCF7 3H-AZD-8055-1.11
Species: Homo sapiens
Database: Enrichr library LINCS L1000 Chem Pert
Set type: genes differentially expressed after treatment with a drug or compound
Resource: https://clue.io/

Up-regulated or higher (34):
- ABHD4 (abhydrolase domain containing 4, N-acyl phospholipase B)
- ARMCX1 (armadillo repeat containing X-linked 1)
- BHLHE40 (basic helix-loop-helix family member e40)
- BPTF (bromodomain PHD finger transcription factor)
- CCN5 (cellular communication network factor 5)
- CCND2 (cyclin D2)
- CD14 (CD14 molecule)
- DAB2 (DAB adaptor protein 2)
- EFNA1 (ephrin A1)
- GABRP (gamma-aminobutyric acid type A receptor subunit pi)
- GPM6B (glycoprotein M6B)
- GPX3 (glutathione peroxidase 3)
- GULP1 (GULP PTB domain containing engulfment adaptor 1)
- H1-2 (H1.2 linker histone, cluster member)
- H2AC6 (H2A clustered histone 6)
- HBP1 (HMG-box transcription factor 1)
- HMGB2 (high mobility group box 2)
- IRF6 (interferon regulatory factor 6)
- MYO6 (myosin VI)
- NFIB (nuclear factor I B)
- PAPSS2 (3'-phosphoadenosine 5'-phosphosulfate synthase 2)
- PDGFRL (platelet derived growth factor receptor like)
- PSMB8 (proteasome 20S subunit beta 8)
- RGS10 (regulator of G protein signaling 10)
- SAT1 (spermidine/spermine N1-acetyltransferase 1)
- SERPINA5 (serpin family A member 5)
- SFRP1 (secreted frizzled related protein 1)
- SFRP4 (secreted frizzled related protein 4)
- SH3BGRL (SH3 domain binding glutamate rich protein like)
- SOD2 (superoxide dismutase 2)
- TCTN1 (tectonic family member 1)
- TFAP2A (transcription factor AP-2 alpha)
- TRIB2 (tribbles pseudokinase 2)
- TXNIP (thioredoxin interacting protein)

Down-regulated or lower (40):
PKIA HIC2 GPX2 IFI6 HEY1 STC2 EIF5 SOX11 MX1 ID1 EPHA3 TNFRSF10B CCNE2 SLC1A4 BST2 ISG15 SERPINE1 HERC6 KRT19 CHST2 TFRC CEACAM6 CRIP1 FUT4 PTGDS
MSLN CDC25A FGG CEMIP CCND1 IFI44L RASSF2 IFI44 FAS COL6A3 AQP1 IFIT1 S100A10 PTDSS1 PCP4
